Organism: Homo sapiens
Source: Enrichr library RummaGEO DrugPerturbations 2025
Set type: genes differentially expressed after treatment with a drug or compound
Resource: https://rummageo.com/

Down-regulated or lower (15):
ID1, PRSS53, NEUROD1, IGF2BP3, SMIM30, ZNF428, MED21, ABHD17A, BMERB1, SNN, CALU, CEBPD, DMPK, F8A1, CPLX1

Gene list: GSE195663 7 V 5 CISPLATIN HUMAN
Study: GSE195663
